LLGL2
Homo sapiens, Harmonizome dataset CM4AI KOLF21J CRISPRi Gene Perturbation Atlas

lethal giant larvae homolog 2 (Drosophila). The lethal (2) giant larvae protein of Drosophila plays a role in asymmetric cell division, epithelial cell polarity, and cell migration. This human gene encodes a protein similar to lethal (2) giant larvae of Drosophila. In fly, the protein's ability to localize cell fate determinants is regulated by the atypical protein kinase C (aPKC). In human, this protein interacts with aPKC-containing complexes and is cortically localized in mitotic cells. Alternative splicing results in multiple transcript variants encoding different isoforms. [provided by RefSeq, Jul 2008] (NCBI Entrez Gene Database, 3993)

Set type: gene perturbation
Association: gene-gene perturbation associations by differential expression of gene A following perturbation of gene B
Measurement: gene expression by RNA-seq

Increased expression (210):
PITX3, TPPP2, PCDHA3, RNF183, PDE7B, BMP8B, SOX30, LRRC43, SAMD15, PLAAT4, COX7A1, RNASEL, CIMIP4, TRIML1, STAP1, SHCBP1L, TAS2R46, SELPLG, EPHX4, CEP295NL, SIGLEC7, TMEM191B, PDE6C, SLC26A1, IL22RA1,
NDST4, TMEM151A, PCDHGB3, NRAP, SLC25A45, KCNMB1, GPR26, CYP26A1, TRAT1, AVP, CHRNB4, SPACA5, NMUR2, SLC22A6, OR6J1, MUC22, GNRH2, OTUD6A, NLRP10, CRX, KIF2B, TCP11, DLL4, S100A5, TMEM121,
FAM9B, LOC124909439, CEACAM8, ABCA8, CCDC42, NPIPB7, GPR84, PNPLA1, LRRC71, PABPC1L2B, ASB11, TMOD4, H2BC1, SPMIP1, LITAFD, SPMIP3, TMEM273, DUSP29, DNAAF8, DERPC, CCDC9B, FGFBP2, SAA1, PTTG2, FPR3,
ZNF98, HBA2, TSSK4, TMPRSS11F, HLX, MYBPHL, RS1, GGT5, MAP1LC3C, UTS2, TSPO2, SBSN, LRIT3, TMEM235, CKM, CLIP4, THPO, RELL2, GOLGA8T, SLC11A1, HOXD1, ERICH6B, BPIFB4, IL21R, OR5H14,
GCOM1, AQP9, C6orf163, ZNF541, NXNL1, MRLN, MR1, HBE1, KCNK9, PHOSPHO1, SMIM22, TRIM55, C2CD4B, PCDHGA4, GOLGA8O, ZNF831, LMX1B, SERPINB2, ALDH3A1, CLEC1A, GPR61, NT5C1B, DLX3, DCTN2, ITGB2,
SLCO2B1, PABPN1L, TTC16, C8orf89, TEKT2, MUC16, TBPL2, ABRA, PTCRA, TBC1D28, GALNT5, ANKRD30A, ZBED6, ITPKA, GPBAR1, ACKR1, CHRM4, FZD1, DHRS7C, OXER1, WDFY4, ZMYND10, HSPB7, TMEM184A, CCNO,
SLC34A3, RSAD2, SPDYE2B, CHRM1, ETV2, RFX8, DENND2D, PEX12, ZIK1, DGAT1, CPB2, OSGEP, GPR20, FREM3, NINJ2, CBR1, IPPK, DAB2, UPK1B, FBH1, CTSF, SLC25A26, RAMACL, CNTN2, ABI3,
CFAP73, MAT1A, CACNG2, OR2A14, HSDL2, MEX3C, CFAP54, DNAJC13, JAG1, UBA6, LHCGR, COL8A1, LZTS1, SYNE1, TTC9, GPC6, ACAA2, SAP130, PLSCR2, TRIM38, KMT5B, RYR3, TRNAU1AP, SERPINB9, TMEM106A,
SLC16A1, IMP4, SKI, NUTF2, BCL2L2, C8orf33, C22orf23, PXDN, DERL3, MYORG

Decreased expression (113):
ZNF597 LRRC19 TMEM272 ANPEP CCDC68 SOWAHD LLGL2 SULT1A3 VASH2 TAF9B SPINT4 TSHZ1 GABRD GMCL1 FARSB SULT6B1 UPK3A KLRF1 C1QTNF2 ZEB2 LOC114841035 TNFRSF18 HSD3B7 WNT9B GPR22
MYL10 PELI3 MUC20 APOB BHLHA15 CTXND1 COL9A2 MPIG6B SMIM41 ITGB3 KCNA5 PCDHGA7 LINC02798 KLHL10 PLA2G5 TIGD3 CPXM1 VSTM2B SMARCD3 FERMT3 C11orf52 SHISAL2A MFF PSMD13 MMRN2
SMIM19 HFM1 MRPL2 APOLD1 CLDN15 WIPF3 ERO1A MEAK7 KMT5A ASPH PBK WIPI2 FUNDC1 CIDEB CRABP2 PLEKHD1 TMED9 GIPR MOG FGF4 OR2A42 CYFIP2 CHGB TIMMDC1 SGMS2
C1orf202 SLC12A1 CLUL1 TRIM56 KIRREL2 MYH3 SLC4A9 SERPINE3 CCDC25 SNRPN GTF2E2 RPL3 MLYCD DDB1 MXD3 ADCK1 RPL27 ZNF121 NFYC DISC1 NDUFAF2 CLSPN RPS6KA6 HENMT1 CDH6
LSM1 ZMYM3 DOHH LAMA5 PHB1 DNAJB9 OSBPL11 PRKAG1 WDR48 INTS4 ALKAL2 FUOM PSMC4
